# FAM76A

Organism: Homo sapiens
Source: Harmonizome dataset CM4AI KOLF21J CRISPRi Gene Perturbation Atlas
Set type: gene perturbation
Association: gene-gene perturbation associations by differential expression of gene A following perturbation of gene B
Measurement: gene expression by RNA-seq

family with sequence similarity 76, member A.  (NCBI Entrez Gene Database, 199870)

Increased expression (283):
CA9, NPIPB9, BSX, OR2A12, SCUBE2, UNC93A, SERPINA10, FADS6, C16orf86, SLC11A1, SEC14L6, DNAH8, RTN4RL1, MUC5B, PLEK2, BTN3A3, DUSP15, SLC31A2, TTC29, FNDC11, CLTRN, PACRG, PCDHA6, NLRC3, INKA1,
SERPINB3, CPHXL2, DRC5, PCDHA5, SIX1, ERAS, PLEKHG7, PCDHB4, HORMAD1, HEATR9, SLC26A4, HAL, RXFP1, ZNF208, SERPINA11, ABCC3, FAM167A, ENPP3, GNLY, DNAJC5G, CD1D, TNFSF15, NOTUM, MS4A15, FAM229A,
CRIP2, CRIP1, CNTNAP4, MAGED4, PNOC, IL2RG, ACOT12, CAPS, MYO16, ABCG5, GADL1, SH2D6, CCL5, AADACL3, FBLN7, KCNJ9, PAX5, SLC15A5, CEP295NL, EFNA3, FBXO4, SLC9C2, IQCJ, HLA-DPA1, PVRIG,
CIMIP2C, OTOA, GBP1, RAG2, YIPF7, OPRM1, MGAM, CXCL13, OR2T8, KRT86, LMNTD2, USP40, ARC, SPATS1, PSPN, PRR20G, LIPT2-AS1, CIMAP1D, MDFIC2, CFAP91, FLACC1, CPLANE2, MATCAP2, ANGPTL8, VIRMA,
SELP, FCMR, RASD1, TLR1, TLR3, SIM2, ACTA1, AXDND1, MAG, TUBA3E, MAP1LC3C, PRB2, ZNF436, COX7A1, HSPB6, DEFB104B, NPFF, KRTAP7-1, REP15, CLEC6A, C4orf50, DLK1, PXDC1, WNT9B, NPIPB8,
FAM131C, VCX3B, EXOC3L4, ATP13A4, CCNJ, TIGD3, C2orf66, SLC7A9, FBP1, KCNF1, MAB21L3, MAB21L2, FAM209A, EVPLL, LYL1, GRIN3B, ANKS4B, CDHR5, ANKRD63, DNAJC22, ANKRD62, HSPB9, HGFAC, MBOAT4, PCDHGB2,
CCDC152, F10, TESPA1, DQX1, TCTN1, AQP8, KLK11, GTF2A1L, NTF4, NAT2, NAT8, RIN1, KCNA7, ESPNL, SLC18A1, RIIAD1, LRRC24, GSDMA, SEZ6L, SIDT1, ITGAM, CHST5, SLC25A34, FMOD, LRRC19,
CHIT1, SLCO2B1, APOBEC2, BSPH1, LSMEM1, INSM1, CTSF, DAPL1, OR4D1, RBBP8NL, ITGAL, MAPK11, TMIGD2, RSPH1, CYSRT1, KCNK15, LEP, EIF3CL, CCDC83, TMEM167A, IL33, BTBD16, ZPLD1, GPRASP1, ADAM20,
PITX3, ZC2HC1B, TMEM156, NWD2, ACKR3, CD101, CARNS1, SPACA3, RNF224, ASGR2, MLC1, SPX, PRR29, LDHC, KIF19, LRRC38, KCNU1, AZU1, ALDH1A1, MEF2A, EWSR1, DROSHA, ABCB6, SELENBP1, CIC,
AGRN, FAM219B, GSTM3, BNC1, NIBAN2, RAD51AP2, ADAM8, BCR, GRIN2C, KDR, HOMER3, ZNF25, PRDM10, MPP3, C17orf113, ZNF8, MLF1, ZDHHC9, SPTSSA, ASPN, DEMA1, ZCCHC2, RCOR3, GNPNAT1, MRPL57,
NIPA1, DNM2, SCRN1, TCF7L2, BAZ2B, CLINT1, NAPEPLD, ENY2, KDM4C, TIGD7, ZNF577, RXYLT1, PSMC3IP, KCNQ4, KATNAL1, MRPL12, HDX, MLST8, FAM114A1, PLA2R1, TLL1, C2orf42, DNAJC1, BIRC2, SLC25A18,
ZNF658, DIAPH1, EDNRB, KCNC3, BUB1B, SLC25A29, KANSL2, BAP1

Decreased expression (106):
- PLSCR4 (phospholipid scramblase 4)
- HARBI1 (harbinger transposase derived 1)
- PRIMA1 (proline rich membrane anchor 1)
- ZNHIT3 (zinc finger HIT-type containing 3)
- STAT4 (signal transducer and activator of transcription 4)
- OR2H2 (olfactory receptor family 2 subfamily H member 2)
- FAM90A1 (family with sequence similarity 90 member A1)
- CD8B (CD8 subunit beta)
- ZNF491 (zinc finger protein 491)
- SLC5A4 (solute carrier family 5 member 4)
- LHCGR (luteinizing hormone/choriogonadotropin receptor)
- FNDC5 (fibronectin type III domain containing 5)
- NOL10 (nucleolar protein 10)
- MED12L (mediator complex subunit 12L)
- RASSF6 (Ras association domain family member 6)
- TRPV2 (transient receptor potential cation channel subfamily V member 2)
- TPPP (tubulin polymerization promoting protein)
- IFITM10 (interferon induced transmembrane protein 10)
- TECTA (tectorin alpha)
- ANKRD10 (ankyrin repeat domain 10)
- SRPRB (SRP receptor subunit beta)
- C6orf52 (chromosome 6 open reading frame 52)
- TMEM171 (transmembrane protein 171)
- CCL25 (C-C motif chemokine ligand 25)
- ADPRH (ADP-ribosylarginine hydrolase)
- EXOC3L2 (exocyst complex component 3 like 2)
- EXOC3L1 (exocyst complex component 3 like 1)
- ZNF446 (zinc finger protein 446)
- CEP85 (centrosomal protein 85)
- NFKBIZ (NFKB inhibitor zeta)
- ATP10B (ATPase phospholipid transporting 10B (putative))
- C9orf43 (chromosome 9 open reading frame 43)
- ZC3HAV1 (zinc finger CCCH-type containing, antiviral 1)
- ABLIM1 (actin binding LIM protein 1)
- ALOX12B (arachidonate 12-lipoxygenase, 12R type)
- BHLHA15 (basic helix-loop-helix family member a15)
- POLR2C (RNA polymerase II subunit C)
- CRYGS (crystallin gamma S)
- HCLS1 (hematopoietic cell-specific Lyn substrate 1)
- KBTBD12 (kelch repeat and BTB domain containing 12)
- ESYT3 (extended synaptotagmin 3)
- PCP4 (Purkinje cell protein 4)
- LCN2 (lipocalin 2)
- KBTBD11 (kelch repeat and BTB domain containing 11)
- NAGPA (N-acetylglucosamine-1-phosphodiester alpha-N-acetylglucosaminidase)
- TNFRSF19 (TNF receptor superfamily member 19)
- CAGE1 (cancer antigen 1)
- MED29 (mediator complex subunit 29)
- CHRM2 (cholinergic receptor muscarinic 2)
- DHDH (dihydrodiol dehydrogenase)
- ZNF799 (zinc finger protein 799)
- MYCBP (MYC binding protein)
- SPECC1 (sperm antigen with calponin homology and coiled-coil domains 1)
- STX19 (syntaxin 19)
- CIB1 (calcium and integrin binding 1)
- HGSNAT (heparan-alpha-glucosaminide N-acetyltransferase)
- C10orf143 (chromosome 10 open reading frame 143)
- SPIRE1 (spire type actin nucleation factor 1)
- PIP5KL1 (phosphatidylinositol-4-phosphate 5-kinase like 1)
- EPB41L4B (erythrocyte membrane protein band 4.1 like 4B)
- AKAP9 (A-kinase anchoring protein 9)
- APBB1 (amyloid beta precursor protein binding family B member 1)
- PPHLN1 (periphilin 1)
- PAN3 (poly(A) specific ribonuclease subunit PAN3)
- SMN2 (survival of motor neuron 2, centromeric)
- PROS1 (protein S)
- OXCT1 (3-oxoacid CoA-transferase 1)
- METTL8 (methyltransferase 8, tRNA N3-cytidine)
- GPN1 (GPN-loop GTPase 1)
- FABP7 (fatty acid binding protein 7)
- CARD11 (caspase recruitment domain family member 11)
- DACT2 (dishevelled binding antagonist of beta catenin 2)
- CADM3 (cell adhesion molecule 3)
- SIN3A (SIN3 transcription regulator family member A)
- SYCE1L (synaptonemal complex central element protein 1 like)
- CCNJL (cyclin J like)
- CDKN3 (cyclin dependent kinase inhibitor 3)
- PNMA3 (PNMA family member 3)
- ARHGAP35 (Rho GTPase activating protein 35)
- FRAS1 (Fraser extracellular matrix complex subunit 1)
- USP33 (ubiquitin specific peptidase 33)
- HMGXB4 (HMG-box containing 4)
- RNF41 (ring finger protein 41)
- MSRA (methionine sulfoxide reductase A)
- LYAR (Ly1 antibody reactive)
- MSH6 (mutS homolog 6)
- SERINC2 (serine incorporator 2)
- MCPH1 (microcephalin 1)
- DDX21 (DExD-box helicase 21)
- MPG (N-methylpurine DNA glycosylase)
- SPINK2 (serine peptidase inhibitor Kazal type 2)
- ZYG11B (zyg-11 family member B, cell cycle regulator)
- POLR1A (RNA polymerase I subunit A)
- BCKDK (branched chain keto acid dehydrogenase kinase)
- DGKQ (diacylglycerol kinase theta)
- HADHA (hydroxyacyl-CoA dehydrogenase trifunctional multienzyme complex subunit alpha)
- NOP9 (NOP9 nucleolar protein)
- EGLN2 (egl-9 family hypoxia inducible factor 2)
- NPTX2 (neuronal pentraxin 2)
- ISG20 (interferon stimulated exonuclease gene 20)
- ALX1 (ALX homeobox 1)
- ZNF324 (zinc finger protein 324)
- CKMT2 (creatine kinase, mitochondrial 2)
- ACSL1 (acyl-CoA synthetase long chain family member 1)
- RASGRP4 (RAS guanyl releasing protein 4)
- VCPKMT (valosin containing protein lysine methyltransferase)
